Organism: Homo sapiens
Source: Enrichr library Proteomics Drug Atlas 2023
Set type: proteins whose abundance changes after treatment with a compound
Resource: https://www.nature.com/articles/s41587-022-01539-0

Up-regulated or higher (148):
ABCA13, ADCY10, ALPK3, ALS2CL, ANKRD12, ANKRD13B, ARMCX5, BAIAP2, BAK1, BICRA, BOLA1, BRD10, BRF2, BTBD3, CACNB3, CAMK1D, CBX6, CCAR2, CCDC18, CCDC73, CDCA7, CDKN1A, CEBPZOS, CEP112, CEP128,
CEP295, CEP63, CGRRF1, CLUH, COL7A1, COMMD3-BMI1, DCAF4, DNAH14, DNPH1, DOLPP1, DTNA, DUOX1, ELL3, EVA1C, EWSR1, F3, FAM13A, FBXL8, FBXO45, FKBP7, FOXRED2, GALNT5, GKAP1, GLT8D2, GPR161,
GTF3A, HEATR5A, HECA, HEMK2, HERPUD1, HGH1, IL17RA, ITFG2, ITPKB, JOSD1, KDM5A, KIAA0753, KIFC3, KLF5, KLHL21, KMT2B, KPNA5, LGALSL, LIN7A, MAP4K4, MDK, MIEF1, MIER2, MTERF1, MTHFR,
N4BP2L2, NAB1, NABP1, NDUFAB1, NUDT4, PAFAH1B2, PARP9, PIGH, PIP5K1A, PLEKHF1, PPP2R3A, PRDM15, PRICKLE3, PRKCE, PRKCH, PSEN2, PSMD4, RAB27B, RAB36, RAC3, RAD9A, RAP1B, RND3, RNF185, ROS1,
RPGR, RPS6KB2, RUNDC1, SAMD4A, SEMA7A, SENP7, SH2B1, SLC23A2, SLC26A2, SNTA1, SNX30, SSH2, STK36, SUPT3H, SYK, TACSTD2, TAF1B, TATDN2, TBC1D14, TCP11L1, TEN1, TICRR, TMEM160, TMEM175, TRPM7,
TTC17, TTC7A, TUBE1, TUFT1, TYMS, UCHL5, UNC13C, UNC13D, VPS37C, WDR19, YOD1, YY1AP1, ZC3H12C, ZFP36L1, ZFYVE26, ZNF264, ZNF267, ZNF367, ZNF483, ZNF670, ZNF7, ZNF76, ZNF823

Down-regulated or lower (142):
ABRAXAS1, ADAT1, ADIRF, AKIRIN2, ATL1, ATP5IF1, ATP9A, ATXN1L, BAG3, BCL9, BLOC1S3, CACNA2D2, CCDC158, CCDC82, CCDC85B, CD58, CHSY3, CINP, CKS1B, CKS2, CLDN3, COL14A1, COX10, COX6B1, CPEB2,
CSTB, CTBS, CTIF, CYB5R2, CYP4F22, DBI, DGKH, DMTN, DPY19L2, DUSP6, EIF3I, EME1, ENO1, EPG5, FAM89A, FBXO41, FGFBP1, FKBP1A, FUBP1, FUNDC1, FZR1, GORASP1, GTF2A1, HEBP2, HSPE1,
IGBP1, IKBKG, IP6K2, ISCU, JPT2, KHNYN, KLK6, LCMT2, LMBR1, LYSMD2, MAP3K9, MAPK7, MARCHF7, MCM8, MCRIP1, MEX3C, MID1IP1, MXRA7, MYCBP, MYO3A, MYORG, NBEAL1, NDFIP1, NDUFS6, NEBL,
NFYB, NHLRC3, NLGN2, NRBF2, NUCB2, NUDT18, OASL, ONECUT2, OSTF1, OSTM1, OTULINL, PACS2, PDCD5, PDRG1, PET117, PEX12, PKD2, PLEKHJ1, POMP, PPP1R2B, PRIMPOL, PSMB10, PTMS, PVR, PYGO2,
RAMAC, RASSF2, RASSF8, RELB, RERE, RFXAP, RMI2, RTL6, S100A14, SERINC1, SF3B4, SGSM1, SH2B3, SHPRH, SIGIRR, SLC1A1, SLC25A36, SLC38A12, SNRPC, SOD1, SPIRE1, STMN1, TFAP4, TMCO6, TMEM41B,
TMEM51, TMOD1, TMT1A, TPM3, TPM4, TSPAN6, TXNDC17, UQCRB, UVRAG, VSNL1, WTAP, YDJC, ZDHHC18, ZNF430, ZNF496, ZNF581, ZYX

Set: STX-0119
